Organism: Rattus norvegicus
Source: Enrichr library DrugMatrix
Set type: genes differentially expressed in rat or human cells and tissues after a compound
Resource: https://ntp.niehs.nih.gov/drugmatrix/

Up-regulated or higher (292):
Arf5 Sult1e1 Mif Alb Eif4a1 Acad8 Kynu Pkdcc Tprg1l Eif4e Fetub Glod4 Etf1 Retreg1 Insig2 Ndufv2 Arf4 Nptxr Tmem183a Spcs3 Ptgr1 Pck1 Hhex Psma6 Lamtor2
Mrpl41 Rdh16 Taldo1 St3gal6 Cp Pgrmc1 Mbl1 Parl Uox Vmp1 Cbr4 Tfrc Macrod1 Ebpl Ndufa10l1 Cyp2c11 Sdf2l1 Zfp189 RGD1563521 Gckr Sec11a RGD1564906 Aifm1 Sec22b Ninj1
Lrp11 Il1rap Otc Stbd1 Asgr2 Ccl6 Rps20 Auh Vtn Akr7a3 Cth Abhd8 Pfkfb1 Dusp7 Xirp1 Isyna1 Ssr2 Plau Dhtkd1 Cisd1 Myd88 Atp5pb Gamt Ube2b Mrfap1
Tram1 Magt1 Havcr1 Tspan12 C5h1orf210 Tle1 Gstp1 Actr10 Fmo1 Cdc50a Gbe1 Icam1 Pnp Rida Aadac Cela1 Sqor Aasdhppt Ivns1abp Hnrnpk Gstm1 Gsta3 Hibadh Tmed9 Selenoi Nit2
Hoga1 Agxt2 Ctsc Hao2 Cd302 Spp2 Sod2 Apoa1 Pacc1 Pfdn1 Pdcd2 Akr1d1 Ccz1 Mdh2 Dram2 Pfdn5 Timm23 Itih3 LOC685548 Nlrp6 Ivd Ppp2r1b Tmed2 Fkbp11 Rnls
Enpep Srek1ip1 Map2k5 Apcs Esd P4hb Asgr1 Fabp1 Rbm25l1 Nudt4 Amfr Nudt7 Hprt1 Pbld1 Mob4 Pdia3 Vps25 Slc40a1 Nudt16l1 Use1 Pdia5 Timm8a1 Aox1 Rps8 Cept1
Gadd45gip1 Cd14 Vdac3 Ybx3 Tgoln2 Birc2 Enpp2 Rpl6 Cyp2c22 Mrpl16 Ugt2b15 Pnrc1 Sec11c Zfp36l1 Lipc Cmpk1 Pdia4 Fabp7 Clpx Tbca Cdc42 Thnsl2 Rapgef4 Fth1 Rpl18
Ndufs2 Rpp14 Mrps7 Washc3 Sar1b Ltap1 Rpsa Ftcd Park7 Pold4 Psmb2 Apoa2 Ldhal1 Gdi2 Ndfip1 Bkgd Pemt Ssr3 Slc7a9 Rbbp7 Clec4f Decr1 Cyp2a2 Cfi Echs1
Klkb1 LOC498277 Txn1 Ppa1 Nrbp2 Mrps30 Arl8b RGD1309362 Mtx2 Ak3 Glyatl2 Slco2b1 C4bpb Prdx1 Lcat Tmem205 Ugp2 Os9 Fam162a Agl Omd Orm1 Aldh6a1 Sult1a1 Upb1 Yipf4
Mtss1 Npm1 Dusp11 SULT1C1 Slc10a1 Serpina3n Cyp3a18 Sccpdh Dmgdh Stk38 LOC120101643 Scp2 Cdo1 Rps5 Rcbtb2 Pebp1 Sds Cfap20 Polg2 Cmbl Stag1 Pigu Sult1b1 Ces1c Il6r
Gsta2 Ppp2r5e Gsr Herpud1 Sparc Mrpl11 Prdx4 Akap4 Acsl4 Avpr1a Nipsnap1 Ppcs Cdkn1a Hspe1 Cldn3 Ppp1r3c Nedd8 Snrpel1 Nqo1 Zfp354a Ephx1 Copb2 Aadat Tarbp2 Pgcka1
Atp5mf Anp32a Rab29 Mat1a Lamp2 Lypla1 Yipf5 Ddc A2m LOC679725 Serpind1 Adi1 Serpina3m Fmo3 Nme2

Down-regulated or lower (308):
Rarres2, Pttg1ip, Ltbp4, Psmc1, Dapk1, C13h1orf115, Lrp1, Adtrp, Psmb7, Tyrobp, Eef2, Fgb, Aspg, Rps17, Phlda3, Fcgrt, Carhsp1, Hp, Ccdc47, Bsg, Popdc2, Sars1, Prdx2, Wfdc2, Dnpep,
Apoa5, Azgp1, Sdc2, Psmb4, Mtarc1, Hexa, Hmg20b, Erlin1, Rbis, Ehhadh, Fbxw5, Grhpr, Ndufa3, C3, Syvn1, Stac3, Aif1, Rpl39, Bri3, Ca3, Urod, Retsat, Aldh3a2, Kmo, Serpina11,
Alas2, Mpp1, Hadh, Btf3, Plaat3, Pyroxd2, Mrps35, Acss2, Pmvk, Adora3, Plg, Plpp3, Canx, C1qa, Ctdsp1, Lman1, Tpt1, Fads2, Sypl1, Snw1, Mgat3, Nherf1, Sc5d, Pdlim1, Mal2,
Timm13, Hacl1, Psme2, Ahcy, Atp5mc2, Serp1, Samm50, Gusb, Ctsf, Cops9, Arap1, Psmd4, Acadl, LOC366772, Mxd4, Rpl10, Sfr1, Slc22a18, Pgk1, Fmo5, Notch2, Lrpprc, G0s2, Rrp7a, Acadm,
Tmem14c, Cpb2, Cdip1, Prodh1, Dpys, Abcb11, Uqcrc2, Gc, Tnfaip1, Ibsp, Serping1, UGT1A6, Ugdh, Cib2, Fam120a, Isca2, Znrf1, Stat3, Atp5f1c, Pigr, Hrg, Atp5mc1, Hadhb, Pts, Acsl1,
Rpl12, Lamtor1, Ghdc, Urah, Mrps5, Id2, Mtarc2, Hnrnpm, Tln2, Eci3, G6pc1, Cpn1, RGD1565157, Katnbl1, Tmem256, Cdh1, Sptbn1, Sumo3, Cpa1, Tmcc2, Cyp2e1, C1qb, Adipor2, Nrep, Mlycd,
Atp2b1, Cyp3a23-3a1, Pon1, Tmem176a, Selenop, Psma5, Helz2, Sult2a1, LOC100125365, Rps11, Rps19, Acy1, Anapc2, Psme1, Mpnd, Psmb3, Cbs, Rps3a, Psmb9, Faap24, Sert1, Ndufaf8, Diaph1, C9, Kcna2,
Rps15, Slc38a3, Trnt1, Stt3b, Psmd2, Acads, Depp1, Cxxc5, Prodh2, Xpo7, Nfe2l2, Phb2, Cpq, As3mt, Hpn, Wbp2, Gclm, Psmc4, Atp5po, Acaa2, Acox1, Ldha, RGD1565889, Sdhb, Serpini2,
Fbp1, Chst10, Rack1, Tollip, Banf1, Etfb, Rnf10, Hmga2, Alad, Tm4sf4, Lrp6, Atp1b1, Rps6, Kdelr1, Tmem150a, Ywhah, Adh1c, Cd74, Babam2, Asic3, Rnase4, Flna, Eif5, Prph, Prg2,
Eif3g, Itih4, Tsc22d1, Naxd, Srd5a1, Agpat2, Gclc, Cyp17a1, Ubqln1, Myh9, Vkorc1, Baat, Tubb4b, RGD1561181, Cideb, Sod1, Mvd, Nlgn2, Gstt3, Hspa8, Mag, Atp5mc3, Rpl32, Smad5, Gnmt,
LOC120102456, Pcbp1, Slc25a20, Fads1, Hspa5, Inhbe, Mgat4b, Fasn, HSD3B, Rai14, Ip6k1, Dgat2, Srsf11, Tln1, Smpd1, S100a9, Napa, Kank1, Eef1b2, Hectd1, Cxcl12, Ang, Rpl23, Cox5a, Hsd17b2,
Cdv3l1, Mgst1, Gars1, Lage3, Guk1, Ddx6, Slc22a7, Furin, Vps51, Osgin1, Pabir1, Oaf, Msmo1, Abi1, Glul, Hsd3b7, Gda, Glod5, Acta2, F5, Cyp51, Bzw1, Pah, Shmt2, Creg1,
C1qc, Cdh17, Dus1l, Pecr, Minpp1, Perp, Mvk, Zfand6

Gene list: Acetaminophen-486 mg/kg in Corn Oil-Rat-Liver-5d
